AT7519_SW 900
Homo sapiens, Harmonizome dataset Tahoe Therapeutics Tahoe 100M Perturbation Atlas

AT7519 perturbation in SW 900 cell line (Tahoe Therapeutics)

Set type: drug perturbation
Association: gene-drug perturbation associations by differential expression of gene following drug perturbation
Measurement: gene expression by RNA-seq

Increased expression (100):
GBE1, VEGFA, FNDC3B, HSP90AA1, HIVEP2, ITGA2, PLOD2, ATP2B1, P4HB, NR3C1, POTEF, CRIM1, NRIP1, FAT1, APLP2, SLC2A1, SVIL, KCNMA1, TPM3, SHB, SEPTIN9, SMAD3, PRPF8, SEMA4A, ATXN1,
TUFT1, RUNX1, MEF2D, TGM2, IL6ST, PHLDA1, PITPNC1, FLNA, PPP1R15A, GALNT2, EGFR, DOCK5, INTS6, EEF1A1, NFE2L1, PLEC, EIF5, NBAS, FTH1, ZC3H12C, MYH9, MSN, FOSL1, FOSL2, FAM219A,
LOXL2, ZFYVE16, EEF2, BNIP3L, FERMT2, MAP3K9, HIPK2, ZSWIM6, RIC1, CREB3L2, RB1CC1, DSG2, BNIP3, UBR4, CDCP1, ARRDC3, CPEB2, CD109, ANO6, SPTAN1, PGM3, TBC1D8, AKAP12, SEL1L, PCBP3,
LYST, LENG8, WDR26, RNASE12, FAM13A, DDX24, UAP1, JARID2, CEMIP2, HUWE1, WASL, PDLIM5, PCM1, NPAS2, ZMIZ1, PTPN14, SLC20A1, PRELID2, MIDEAS, FBXO28, ACTR3, GPC6, CSGALNACT2, BCL9L, DNAJB6

Decreased expression (100):
- CYP1B1 (cytochrome P450 family 1 subfamily B member 1)
- GAPDH (glyceraldehyde-3-phosphate dehydrogenase)
- FN1 (fibronectin 1)
- PTGS2 (prostaglandin-endoperoxide synthase 2)
- NRG1 (neuregulin 1)
- PTMA (prothymosin alpha)
- TMSB10 (thymosin beta 10)
- HSPA5 (heat shock protein family A (Hsp70) member 5)
- MT2A (metallothionein 2A)
- FTL (ferritin light chain)
- HLA-B (major histocompatibility complex, class I, B)
- TPT1 (tumor protein, translationally-controlled 1)
- SQSTM1 (sequestosome 1)
- CXCL8 (C-X-C motif chemokine ligand 8)
- TMSB4X (thymosin beta 4 X-linked)
- S100A6 (S100 calcium binding protein A6)
- VIM (vimentin)
- HMGA2 (high mobility group AT-hook 2)
- IFI27 (interferon alpha inducible protein 27)
- HSP90B1 (heat shock protein 90 beta family member 1)
- SYT1 (synaptotagmin 1)
- CANX (calnexin)
- RPL35A (ribosomal protein L35a)
- SCD (stearoyl-CoA desaturase)
- NAMPT (nicotinamide phosphoribosyltransferase)
- KCNQ5 (potassium voltage-gated channel subfamily Q member 5)
- ERO1A (endoplasmic reticulum oxidoreductase 1 alpha)
- RPS24 (ribosomal protein S24)
- IER3 (immediate early response 3)
- RPL26 (ribosomal protein L26)
- SOX4 (SRY-box transcription factor 4)
- RPS21 (ribosomal protein S21)
- RPLP1 (ribosomal protein lateral stalk subunit P1)
- GNAS (GNAS complex locus)
- WSB1 (WD repeat and SOCS box containing 1)
- RPL38 (ribosomal protein L38)
- ARL6IP1 (ARL6 interacting reticulophagy regulator 1)
- LMNA (lamin A/C)
- H1-0 (H1.0 linker histone)
- RAI14 (retinoic acid induced 14)
- EIF1 (eukaryotic translation initiation factor 1)
- GLIS3 (GLIS family zinc finger 3)
- NUCKS1 (nuclear casein kinase and cyclin dependent kinase substrate 1)
- ASH1L (ASH1 like histone lysine methyltransferase)
- NAP1L1 (nucleosome assembly protein 1 like 1)
- RPL34 (ribosomal protein L34)
- RAB1A (RAB1A, member RAS oncogene family)
- TRIO (trio Rho guanine nucleotide exchange factor)
- SMURF2 (SMAD specific E3 ubiquitin protein ligase 2)
- ARID4B (AT-rich interaction domain 4B)
- RPS6 (ribosomal protein S6)
- RPS29 (ribosomal protein S29)
- RPL11 (ribosomal protein L11)
- RPL37A (ribosomal protein L37a)
- RAD21 (RAD21 cohesin complex component)
- RPS27A (ribosomal protein S27a)
- RPL31 (ribosomal protein L31)
- RPL23 (ribosomal protein L23)
- RPS19 (ribosomal protein S19)
- RPS8 (ribosomal protein S8)
- LOC102724023 (glutamine amidotransferase class 1 domain containing 3B)
- PRRC2C (proline rich coiled-coil 2C)
- HLA-A (major histocompatibility complex, class I, A)
- SPAG9 (sperm associated antigen 9)
- SLC38A1 (solute carrier family 38 member 1)
- RPS27 (ribosomal protein S27)
- CD55 (CD55 molecule (Cromer blood group))
- RACK1 (receptor for activated C kinase 1)
- S100A10 (S100 calcium binding protein A10)
- MARCHF6 (membrane associated ring-CH-type finger 6)
- RPS25 (ribosomal protein S25)
- KDM3A (lysine demethylase 3A)
- DNAH5 (dynein axonemal heavy chain 5)
- RBM39 (RNA binding motif protein 39)
- TMEM156 (transmembrane protein 156)
- LOC112694756 (uncharaterized LOC112694756)
- TFPI2 (tissue factor pathway inhibitor 2)
- ARF1 (ARF GTPase 1)
- HNRNPU (heterogeneous nuclear ribonucleoprotein U)
- RPL19 (ribosomal protein L19)
- RICTOR (RPTOR independent companion of MTOR complex 2)
- RPS3 (ribosomal protein S3)
- HNRNPH1 (heterogeneous nuclear ribonucleoprotein H1)
- UGDH (UDP-glucose 6-dehydrogenase)
- RLF (RLF zinc finger)
- RPL9 (ribosomal protein L9)
- RPS20 (ribosomal protein S20)
- ETV1 (ETS variant transcription factor 1)
- ARHGAP35 (Rho GTPase activating protein 35)
- PGK1 (phosphoglycerate kinase 1)
- NPEPPS (aminopeptidase puromycin sensitive)
- RPL12 (ribosomal protein L12)
- RBPJ (recombination signal binding protein for immunoglobulin kappa J region)
- RPS23 (ribosomal protein S23)
- RPS5 (ribosomal protein S5)
- P4HA2 (prolyl 4-hydroxylase subunit alpha 2)
- SFRP1 (secreted frizzled related protein 1)
- OSBPL8 (oxysterol binding protein like 8)
- TM4SF1 (transmembrane 4 L six family member 1)
- MT1X (metallothionein 1X)
